44'-Diethylaminoethoxyhexestrol-20 uM in DMSO-Rat-Primary rat hepatocytes-1d
Rattus norvegicus, Enrichr library DrugMatrix

Set type: genes differentially expressed in rat or human cells and tissues after a compound
Resource: https://ntp.niehs.nih.gov/drugmatrix/

Up-regulated or higher (279):
Vdac2, Mrto4, Litaf, Ltv1, Hmgn1, Maml3, Hnrnpf, Gtpbp2, Herpud1, Hif1a, Mgmt, Ccl2, Pdcl3, Acy1, Atp6v1f, Araf, Ctsl, Plin3, Dnaja2, Cars1, Anpep, Ppif, Atg101, Lamtor1, Psph,
Rsad2, Dot1l, Ciao2b, Washc5, Pelo, Sms, Sod2, Sypl1, Adh1c, Ifrd1, Gadd45a, Fads1, Pfdn2, Gnai3, Psat1, Atp6v1c1, Eif3g, Msmo1, Ran, Comt, Serpina3c, Arih1, Npc2, Klf6, Zc3h15-ps3,
Rnf10, Dohh, Shmt2, Bri3, Klf4, Iars1, Zfp598, Dsp, Sert1, Ddx21, Rpl23, Vps11, Txndc12, Wars1, Eef1e1, Chchd4, Eif5, Myadm, Rps8, Tgif1, Kpna3, Pmvk, Glmp, Pum3, Tecpr1,
Cnn3, Eif2s1, Ntmt1, Gspt1, Wdr12, Fmo5, Pitpnb, C1qbp, Chchd3, Cxcl1, Nop53, Ddx27, Clta, Trnt1, Armc10, Acsl4, Rpl29, Commd9, Arpc1b, Cdv3l1, Fads3, Pmm2, Sdcbp, Mvd, Cdkn1a,
Pole4, Tcp1, Gem, Ybx3, Ldha, Adprs, Cstb, Kcna2, Atp6v1a, Rpl35a, Gars1, Scamp4, Chmp5, Dpp7, Cfl1, Casp4, Xpo1, Rab21, Vdac3, Dnajb9, Llph-ps1, Rnps1, Ndrg1, Idi1, Hmgcs1,
Gabarap, Sf3b2, Wdr77, Ppp2cb, Yae1, Cd63, Cox5a, Sc5d, Atf3, Vegfb, Hip1r, Arl8b, Apoa5, Fkbp1a, Tuba1b, Hadhb, Mthfd2, Trir, Ctsd, Eef1g, Atp6v0b, Yars1, Acly, Ampd3, Rps20,
Eif2s2, Tfrc, Ppp1r15a, Rab11fip5, Abcf2, P2ry2, Bzw1, Rpsa, Rnh1, Dnase2b, Uap1l1, Armcx3, Dgat2, G0s2, Rpl10a, Skap2, Tnfrsf12a, Comtd1, Atp6ap2, Secisbp2l, Hspa5, Tollip, Cdh17, Mrpl9, Hbp1,
Cuta, Tmem254, Bsg, LOC103690178, Tars1, Nudc, Hspb8, Fmnl3, Anxa2, Hprt1, Cyp51, Cgn, Cisd1, Dio3, Eif4ebp1, Acta2, Stk10, Canx, Tpm4, Alb, Timm10, Grn, Spns1, Plekhb2, Manf,
Nme2, Rheb, Etf1, Gpnmb, Ccng1, Eef1b2, Rpl10, Rpl12, Casp7, Pmp22, Hsd3b7, RGD1565157, Runx1, Phb2, Asns, Slc3a2, Pacc1, Tmem38b, Ube2f, Pdcd2, Dennd5a, Rps7-ps20, Commd8, Plk2, Adm,
Rpl32, Ap2m1, Cnppd1, Enc1, Npm1, Chac1, Myc, Pmpca, Mvk, Rps15, Nsun2, Map2k1, Oser1, Tceal9, Nsa2, Lgals3, Coxfa4l3, Tprg1l, Akr1b15, Osbp, Chordc1, Tmem147, Mrps18b, Lars1, Fbl,
Cd44, Sigmar1, Zwint, Klc1, Ipo4, Esam, Rad23b, Stx4, Slc38a2, Uba2, Sars1, Mknk1, Lbp, Rps5, Lss, Ap1ar, Tes, Dynll2, Wbp2, Smad5, Slc2a1, Rps3a, Rbpms2, Ube2b, Zfp330,
Ptpn11, Gdi2, Pdrg1, Glod5

Down-regulated or lower (321):
Arf4, Cxxc5, Ndufb5, Acadl, Acta1, Rida, Selenop, RT1-Da, Rarres2, Ctnnal1, Plaat3, Tnfrsf9, Mrpl18, Gc, Pgam1, Btf3, Tmem176a, Urah, Cyp1a2, Glul, Palm2akap2, Tgm2, Nfe2l2, Flna, Cxcl11,
Esd, Psma4, Pbld1, Tpt1, Pnp, Auh, Rps19, Tbca, Tmem14c, Cnp, Ndufa3, Lurap1l, Cpb2, Prdx2, Slc4a4, Swi5, Adi1, Ndufb10, Wbp1l, Slc12a7, Btbd2, Ptgr1, Irf7, RGD1561181, Pon1,
Slc22a18, Psma2, Rbbp7, Akr1c14, Calm2, Irf1, Mgst1, Agrn, Cp, Aldh3a2, Snrpel1, Khk, Cd74, Crot, Vmp1, Gstt3, Cfi, Apoa1, Atp5f1a, Tm4sf4, Ndufaf8, Rnls, Mrps16, Tubb4b, Mtarc2,
LOC100125365, Msrb1, Csrp1, Acadvl, Selenof, Itih4, Trak2, Itih3, Gda, Bnip3l, Pnrc1, Ubl3, Tst, Clu, Mrpl16, Stard10, Naxe, Rack1, Dram2, Fabp7, Vtn, Azgp1, Cideb, Tsen34, Lcn2,
Pigr, Cdh1, Ccni, Akr7a3, Pdlim1, Spp2, Ilk, Tln1, Sptbn1, Ugt2b15, Hrg, Pdcd6ip, LOC685548, Gbe1, Iftap, Atp5pb, Mpc1, Apoc1, Ephx1, F5, Vkorc1, Mrps33, Nme3, Plbd2, Gclc,
Txn1, Arl6ip5, Cops9, Sult1a1, Dnpep, Dab2ip, Hnrnpm, Arhgap8, Pyroxd2, Apoa2, Lypla2, Cyp2c6, Maob, Cox7b, Cyb5a, Cyp2e1, Gsta2, Cd302, Psme1, Ube2l6, Rnf128, Trap1, Selenbp1, Apcs, Sh3bgr,
Ddx6, Gypc, Lcat, Ccl6, Ca3, Cyp2c22, Abcb11, Abcb6, Hadh, Ywhah, Hspa8, Mxd4, Mpnd, Alad, Sdhb, Cpne3, Adora3, Rpl39, Psmb9, Rab17, Stradb, Ndufb8, Srrm2, RGD1564906, Tmed9,
Atp5f1d, Gamt, Cdc42, Mal2, Micos10, Copb2, Jun, Tagln, Cryab, Smpd1, HSD3B, Eci3, Pdia3, Mrpl17, Psmb7, Slc40a1, Acaa2, Akt1, Tram1, Snw1, C13h1orf115, Rps11, Rhoc, Sdhd, Nipsnap3a,
Fbxw5, F10, Calm3, Cxcl9, Pkdcc, Nlgn2, Urod, C4bpa, Slc39a4, Slc38a3, Srd5a1, Copz1, Avpr1a, Gclm, Psmc2, Slc16a3, Nipsnap1, Mif, Hsd17b6, Snx3, Sparc, Isyna1, Nedd4, Serpinb9, Hmgn3,
Proc, Tmem223, Hspe1, Park7, Dpp4, Phlda3, St3gal6, Havcr1, Ndufa5, Egln1, Pgrmc1, Ttyh3, Atp5mc3, Nedd8, Mrfap1, Atp5po, Apoe, Gstm1, Gsta3, Cldn3, Cyp3a18, Psmb3, Itm2c, S100a16, Ube2r2, LOC120101643,
Erp29, LOC100910973, Ppa1, Pah, Serpina10, Mcee, Creg1, Orm1, Gstp1, Lsr, Hsbp1, Nit1, Serpina3n, Col18a1, Adtrp, Pts, Zfp36l1, Txndc15, Higd2a, Cyp4f6, Psmb10, Decr1, Ebpl, Tagln2, Prdx4,
Hp, Dhrs1, Stap2, Anapc2, Ei24, Pcbp1, Sod1, Wdr83os, Fam3a, Alg5, Sox4, Rnase4, Sorbs2, Fam162a, Selenow, Sar1b, Cyp3a23-3a1, Bcap31, Ldhal1, Stt3b, Tmem205, Ak3, Reln, Emc3, Uqcrh,
Pgap6, Tyrobp, Tmem183a, Fth1, Akr1a1, Psme4, Cavin3, Vps9d1, Cdc50a, Ninj1, Anp32a, Rbp1, Babam2, UGT1A6, Pecr, Dynll1, Ugp2, Mfge8, Mgat1, Psme2
